Almonertinib (hydrochloride)_SNU-423
Homo sapiens, Harmonizome dataset Tahoe Therapeutics Tahoe 100M Perturbation Atlas

Almonertinib (hydrochloride) perturbation in SNU-423 cell line (Tahoe Therapeutics)

Set type: drug perturbation
Association: gene-drug perturbation associations by differential expression of gene following drug perturbation
Measurement: gene expression by RNA-seq

Increased expression (100):
VIM, TPT1, RPS12, PGK1, MT2A, RPS3, RPS8, HSP90AB1, RPL37A, NAP1L1, RPL26, UGCG, NPM1, RPS24, EEF2, FN1, ERO1A, RPL23, RPLP2, RPL35A, IGFBP3, HIF1A, PTMA, ARL6IP1, HSPA5,
RPL12, RPL36A, FTL, RPS2, RPS27A, RACK1, RPLP1, KDM3A, WSB1, MXI1, RPS4X, OGA, RPLP0, B2M, FTH1, EIF1, RPS6, RPL27A, RPS13, ELL2, YBX1, HSP90B1, SFTPA2, WTAP, RPL36,
SDC4, IER3, PLOD2, EEF1G, HLA-E, CALR, RPL19, SCD, TKT, CAVIN1, SERINC1, NAMPT, RPL32, STC1, TSC22D2, BHLHE40, RPL39, NPEPPS, RPL11, RPS25, RPS17, ZFAND3, RPL17-C18orf32, RPL37, RLF,
CTNNB1, HLA-A, RPL18, RPS20, SPAG9, SLC25A5, MYH9, RPL31, ANLN, MATR3, RPL14, SRGN, POTEF, SF3B2, RPL15, HNRNPA1, DDIT4, CD63, TAF1D, RPS14, RPL5, RPL13A, RPS10, RPS16, GARS1

Decreased expression (100):
- FRMD4A (FERM domain containing 4A)
- GAPDH (glyceraldehyde-3-phosphate dehydrogenase)
- VCL (vinculin)
- IQCJ-SCHIP1 (IQCJ-SCHIP1 readthrough)
- KCNMA1 (potassium calcium-activated channel subfamily M alpha 1)
- GBE1 (1,4-alpha-glucan branching enzyme 1)
- PLIN2 (perilipin 2)
- AGAP1 (ArfGAP with GTPase domain, ankyrin repeat and PH domain 1)
- IMMP2L (inner mitochondrial membrane peptidase subunit 2)
- SDK1 (sidekick cell adhesion molecule 1)
- ATXN1 (ataxin 1)
- EXT1 (exostosin glycosyltransferase 1)
- TANC2 (tetratricopeptide repeat, ankyrin repeat and coiled-coil containing 2)
- HDAC9 (histone deacetylase 9)
- EGR1 (early growth response 1)
- HMGA2 (high mobility group AT-hook 2)
- NAV2 (neuron navigator 2)
- NAV1 (neuron navigator 1)
- FNDC3B (fibronectin type III domain containing 3B)
- CDH13 (cadherin 13)
- TRIO (trio Rho guanine nucleotide exchange factor)
- GRIN2A (glutamate ionotropic receptor NMDA type subunit 2A)
- ZMYND8 (zinc finger MYND-type containing 8)
- DST (dystonin)
- EGFR (epidermal growth factor receptor)
- FNIP1 (folliculin interacting protein 1)
- TNS3 (tensin 3)
- MAGI2 (membrane associated guanylate kinase, WW and PDZ domain containing 2)
- PARP14 (poly(ADP-ribose) polymerase family member 14)
- DIAPH2 (diaphanous related formin 2)
- PDE10A (phosphodiesterase 10A)
- RNF213 (ring finger protein 213)
- GLIS3 (GLIS family zinc finger 3)
- RBMS3 (RNA binding motif single stranded interacting protein 3)
- ABL2 (ABL proto-oncogene 2, non-receptor tyrosine kinase)
- STAT1 (signal transducer and activator of transcription 1)
- NABP1 (nucleic acid binding protein 1)
- JMJD1C (jumonji domain containing 1C)
- ADAM12 (ADAM metallopeptidase domain 12)
- GOLGB1 (golgin B1)
- ANKRD12 (ankyrin repeat domain 12)
- PRELID2 (PRELI domain containing 2)
- IL1RAPL1 (interleukin 1 receptor accessory protein like 1)
- IFIT2 (interferon induced protein with tetratricopeptide repeats 2)
- C3 (complement C3)
- IFIT3 (interferon induced protein with tetratricopeptide repeats 3)
- RAD51B (RAD51 paralog B)
- IFI16 (interferon gamma inducible protein 16)
- ARFGEF3 (ARFGEF family member 3)
- INTS6 (integrator complex subunit 6)
- C6orf62 (chromosome 6 open reading frame 62)
- NDRG1 (N-myc downstream regulated 1)
- CCNL1 (cyclin L1)
- MAML2 (mastermind like transcriptional coactivator 2)
- UBE2E2 (ubiquitin conjugating enzyme E2 E2)
- CLIC4 (CLIC family member 4)
- RIGI (RNA sensor RIG-I)
- TIMP2 (TIMP metallopeptidase inhibitor 2)
- PAPPA (pappalysin 1)
- EPAS1 (endothelial PAS domain protein 1)
- COL1A1 (collagen type I alpha 1 chain)
- PALLD (palladin, cytoskeletal associated protein)
- RAB7A (RAB7A, member RAS oncogene family)
- SLC35F3 (solute carrier family 35 member F3)
- ZBTB38 (zinc finger and BTB domain containing 38)
- SEPTIN9 (septin 9)
- SMYD3 (SET and MYND domain containing 3)
- BPTF (bromodomain PHD finger transcription factor)
- N4BP2L2 (NEDD4 binding protein 2 like 2)
- ASPH (aspartate beta-hydroxylase)
- BICC1 (BicC family RNA binding protein 1)
- PRR16 (proline rich 16)
- IQGAP1 (IQ motif containing GTPase activating protein 1)
- NHS (NHS actin remodeling regulator)
- LPP (LIM domain containing preferred translocation partner in lipoma)
- ZSWIM6 (zinc finger SWIM-type containing 6)
- ZNFX1 (zinc finger NFX1-type containing 1)
- ITPR2 (inositol 1,4,5-trisphosphate receptor type 2)
- ZBTB20 (zinc finger and BTB domain containing 20)
- PTPN14 (protein tyrosine phosphatase non-receptor type 14)
- FBXL7 (F-box and leucine rich repeat protein 7)
- PPFIBP1 (PPFIB scaffold protein 1)
- MYCBP2 (MYC binding protein 2)
- SNX14 (sorting nexin 14)
- PHLDA1 (pleckstrin homology like domain family A member 1)
- CITED2 (Cbp/p300 interacting transactivator with ED-rich tail 2)
- TMEM132D (transmembrane protein 132D)
- PMP22 (peripheral myelin protein 22)
- EXOC4 (exocyst complex component 4)
- ARL4C (ARF like GTPase 4C)
- DLG1 (discs large MAGUK scaffold protein 1)
- BTBD9 (BTB domain containing 9)
- SLC8A1 (solute carrier family 8 member A1)
- FRMPD4 (FERM and PDZ domain containing 4)
- EIF2AK2 (eukaryotic translation initiation factor 2 alpha kinase 2)
- PSD3 (pleckstrin and Sec7 domain containing 3)
- MYOF (myoferlin)
- CASK (calcium/calmodulin dependent serine protein kinase)
- ENO2 (enolase 2)
- PLSCR1 (phospholipid scramblase 1)
